# Genes Down-Regulated In Vehicle Treated PBMCs From Friedreich Ataxia Carriers Vs Controls GSE30933

Organism: Homo sapiens
Source: Enrichr library HDSigDB Human 2021
Set type: gene signatures collected for Huntington's disease research
Resource: https://www.hdinhd.org/

Genes (610):
ZNF202, GORAB, LYRM4, H4C6, PAIP2, GIMAP4, ASCC1, BNIP3, NME2P1, F2RL1, OIP5, BRD4, RAB29, ABCB1, SUZ12, GPR171, TPR, TTC19, PIGK, USP9X, CMSS1, EPM2A, KIF2A, RNF141, PMEPA1,
RNASEH1, OR2J3, RAB2A, TMSB15A, PSMA3, CPNE1, FARSB, POGK, MYCBP2, STIP1, MPC2, CEACAM5, SNRK, PHF21A, COQ10B, SLC25A10, RNF145, HOXA7, IL38, HPDL, H4C4, SYNCRIP, RIOX1, SDR16C5, NFAT5,
DDIAS, RPUSD4, METTL16, RAPGEF1, HBD, C1QBP, LMBRD1, BPNT2, CDK6, NOCT, CCND2, GNE, GOLGA7, YARS1, HAUS2, RASSF2, CENPA, NCAPG, RAD51C, PSG1, NUP205, CDK17, ZBTB20, TMX2, NDUFB5,
ACTN1, CKAP2L, ZWINT, QTRT2, TOP2A, HSP90AA4P, SETD3, MFF, CSNK1G3, CKAP5, AGO2, PSMA2, CAPZA1, ANXA11, PBK, TMEM106C, CCNB2, DCK, FBXO5, CDCA7, UCHL5, MEOX1, OR2J2, CATIP, HSPH1,
OR4D1, AMY2A, ASB1, SMC3, TYMS, TFRC, FAM107B, CEACAM6, SRF, SMG1, ERH, CLNS1A, RNF19A, GPX7, SLC25A40, ADPRM, IL2RA, DUSP12, STK39, TAF15, GATAD2B, MACF1, PRR15L, ASPM, GIPC1,
NDFIP2, CWC25, BZW2, TENT4B, MMADHC, FBXO42, CTNNAL1, RBM22, TMEM200A, CHD3, CEP20, LEMD3, TNFRSF10A, KCTD7, GPR142, ATP6V0A2, RPS6KA3, FHIP2A, RDH10, RRS1, RCC1, DLAT, PSMD13, SCO1, RAPGEF6,
POLR1F, VCP, TNFRSF10C, APLF, RNF216, DEK, GLRX5, TCAF2, LCN12, RRP15, THRAP3, HYAL3, EML4, TMEM97, SZRD1, IPCEF1, INTS6, CNOT1, RIF1, ABT1, BLOC1S5, SLC9B2, WTAP, LTV1, CYP7B1,
MRPS33, SKA3, PSAT1, CLASP1, BIRC8, DDX21, CD320, SIGLEC6, DTL, LYPLA1, PDCD5, TMEM121, ARAP2, TPX2, SKA1, PLK1, EXO1, RPL27A, SCAF4, PCGF6, SLC30A5, ZNF507, SAPCD2, PUS7, NUP155,
GMNN, SDAD1, AHCTF1, AMY1C, POGLUT3, GTPBP4, YWHAQ, STIL, RNF144A, ZDHHC23, CD44, H4C9, WDR12, GBP3, ATF6B, SYNE2, BAZ1A, CCNE1, AMY1A, ZNF398, PRIM1, PSMD11, TMEM87A, SEC62, OCIAD2,
TSPAN15, CD33, MED4, SLC25A17, H4C5, ZNF106, KIF15, GLO1, CEACAM7, OTUD4, TRUB2, PPP2R2B, POLE3, TRIM37, PRDM14, IFT38, RPAP2, TWNK, XBP1, HBB, OR11G2, NME2, DDT, FBLN7, PGM2L1,
MAGEE2, SPC25, ANK3, SMARCA4, HSPA14, MRPL1, EXOSC6, MCM4, KIF2C, FKBP11, EIF4G2, MELK, PSG7, MTRFR, GRM2, TGM6, H4C13, RPL34, CLIC5, PUS3, LEF1, STN1, HES6, FRMD3, MDM4,
UBAP2, APC2, UBE2J1, ITK, CCNA2, GAR1, TSPAN5, FLNB, HACD4, RECQL, SDE2, H4C16, BIRC6, FOXO1, BRCA1, MRPL18, ICA1L, JSRP1, MYBL2, CDKN3, RNLS, ENTPD7, UBE2D3, NXT1, COX10,
LIG3, PSG8, NME1-NME2, PIM1, FBXO7, EDEM3, POLQ, NOP16, PTK2, OPRD1, CCND1, XIAP, SKA2, H4C2, ACSBG2, ADO, GBP2, FAM171A1, ELAVL1, TRIM44, H4C14, RAB3GAP1, INO80D, BRCC3, SREBF1,
TNFRSF10B, SFMBT2, PSMB9, CCDC120, RPP40, EIF4A2, HMMR, ALKBH3, MYO1B, TATDN1, ZNF880, CEACAM1, VEZF1, ADNP, SUV39H2, RAB10, SERBP1, LINS1, ARMCX2, PRG4, RAB22A, SLC5A3, PSG6, SLC39A14, H4C3,
TIMM17A, CDC123, HSP90AA1, LIF, MRPL11, PATJ, CCT4, CAMKMT, PMPCB, ETF1, CNN3, NBN, POLR1B, RFC5, CCNI, PSMB2, ZYG11B, SLC5A11, HIPK2, TENT5C, CHRNB2, ARHGAP12, PDCD10, TRRAP, SS18L2,
TARS1, CEP350, LYSMD1, LPIN1, FAM89A, SRPK1, MRPL3, TFAM, PSG9, SUDS3, MRPL13, KCMF1, MARCHF3, ABLIM1, ITCH, KHDRBS1, ZNHIT3, PSME1, DYNLT2B, ELP2, LMO7, KIF20A, NAXE, SLC38A11, RDM1,
NUSAP1, FANCI, UTP15, SLC27A2, PHF20, RFT1, MOCS3, TRAM1, STAT1, ZNF22, TRIM38, DENR, IGSF9B, CCDC71, PSIP1, RSBN1, RNASE10, GRAMD1C, ANLN, LDHA, MATR3, ALDOC, MRPS17, PCNP, RBM15,
DDX47, IL17RB, H4C11, MAP4, CYP20A1, EFHB, PAICS, CENPF, RPLP1, PCF11, DNAAF5, NIP7, F5, RCL1, GBP1, TCAF2C, GPN1, CHEK1, MTRR, CAV3, TAF5L, SLC5A8, MRTO4, MYCN, CDC25A,
BUB1B, KIF23, NAE1, LDLR, MPZL3, LTBP2, PTMA, CMC2, RAVER1, ABI1, CHAF1B, SFXN1, FBXW7, UQCR10, AMY1B, UBE2G1, ORC1, DCTPP1, VDAC2, H4C15, TRIP13, CDK12, URI1, METTL14, CCNH,
CCDC102A, DDTL, MYH10, SLC7A1, GPR26, DCUN1D5, TP53, PSG4, RAB2B, ECE2, DSCC1, H4C12, TGIF2, SLC35D4, UBE2D2, TOMM20, MAN2A1, AKAP13, POLE2, ETFDH, TRNT1, AMY2B, ARID1A, DTX1, EPC1,
LPP, KCTD20, RADX, ZNF346, HSPA8, MRPL32, IARS1, AP3B1, LSM5, HOXB4, MTCH2, SGPP1, SNTA1, GFI1, OR2J1, LAPTM4B, GGNBP2, NFKBIA, SELENOH, CENPE, MAPK1, MRPS10, CERK, TRMT44, ANKFY1,
VMA21, LACTB2, IRS1, NCK2, RIOK1, CFAP47, RIMS4, MED12, VBP1, CDK1, EEF1E1, FAM20B, SLC25A36, SERPINE2, H4C1, MCM7, ERO1A, UQCRH, DIAPH1, MYB, TTK, SLC35B3, NSD1, CHD8, LDB2,
H4C8, DARS2, ACAT2, BCL2A1, TNFRSF10D, FZD3, BAHD1, ASXL2, TRMT10A, DLGAP5, COL6A3, PSG3, CABYR, GNAS, MRPS6, SFXN2, ATXN2, SYT15, TAF8, ITPR1, TSPAN31, CEP135, CASD1, DKC1, TIMELESS,
SPINDOC, CD28, KIF14, PGM1, RPS6KB1, UBE2T, BCCIP, NDC1, CDCA2, RAD54L, GEMIN2, RBKS, IL2RB, SYT15B, HSPA9, ZNF24, ATP5F1B, MKLN1, EIF4EBP2, ZDHHC20, DAZAP2, NEK1, UQCRHL, ATP2C1, RRM1,
PNO1, CEP55, PYCR1, ARL6IP1, NFIX, TAOK1, APOOL, EBNA1BP2, TMEM237, CGGBP1

Study: GSE30933
